Set: BRD-A60245366_-666_PC3_6.0_h_10.0_um
Species: Homo sapiens
Database: Harmonizome dataset LINCS L1000 CMAP Signatures of Differentially Expressed Genes for Small Molecules
Set type: small molecule perturbation
Association: gene-small molecule associations by differential expression of gene following small molecule perturbation
Measurement: gene expression by L1000 assay

Increased expression (64):
1060P11.3, ABCD3, ACTR2, AEBP1, AQP1, CA9, CADM1, CANX, CD24, CD52, CD59, CD9, CDH1, CHI3L1, CLDN3, CLGN, CPE, CPM, CRABP2, DAD1, DHCR24, EIF5A, ENO1, F11R, FKBP1B,
GLO1, GPX3, HS2ST1, IFT57, IGFBP2, IGFBP5, IL1R1, INA, LAMP3, LMO3, LTB, MAN1A1, MAOA, MT1E, NEAT1, NPTX2, NTS, PDLIM3, PEG10, PFN2, PRKCI, PSENEN, RCAN2, RGCC, RNASE1,
RNASE6, RUBCNL, SDC2, SDHC, SEMA3C, SFTPB, SLC25A14, SPON1, TAGLN, TAX1BP3, TMEM259, TMSB15A, VEGFA, VTCN1

Decreased expression (159):
ADNP ADO AFF1 AGR2 ALDH1A1 ANO1 ARHGEF2 ARID4B ARIH1 AURKA BAG3 BASP1 BLCAP BTG1 C1S CAPN6 CBR3 CCL5 CCNA2 CCNF CDC25A CDC25B CDC42EP4 CDCA4 CDKN2AIP
CEBPZ CHD1 CHD7 CHERP CHSY1 CITED2 CNOT4 CRTC3 CTPS1 CTSW CXCL12 CXCL8 DDX10 DEFB1 DKK1 DNAJB1 DNMBP DUSP4 DUSP5 DUSP6 EFHD2 EHD1 EIF4B ELF1 FAM193A
FAM222B FOSL1 FOXO3 FRAT2 FZD7 GAS1 GATA2 GPRC5A GRWD1 HMOX1 HSPA1A HSPA6 HSPB8 HSPH1 IER5 IRS2 JADE2 JCHAIN JMJD6 KAT6A KAT6B KDM2A KEAP1 KIF2C KLF4
KLHL21 KYNU MAFF MAPK1IP1L MARCKS MCL1 MED13 MEPCE MGLL MLLT11 MRPS2 MUC5B NET1 NPAT NR2F2 NRIP1 NRN1 NUP62 NUP98 PATZ1 PFKP PHLDA1 PIK3R1 PIP PJA1
PLK2 PPIF PPP1R10 PPP1R15A PRF1 PTCH1 PTGER4 RANBP2 RARRES1 RBM15 RGS2 RNF111 RNMT RPP38 RREB1 RRP1B RSRC2 RUNX3 S100P SACS SCAF8 SCGB2A2 SEC24A SERPINB9 SFRP1
SIRT1 SLC20A1 SLC35F2 SMAD3 SNUPN SOX9 SPATA2 SRC SRGN SRSF6 SUV39H1 TACC2 TBP TBX3 TCN1 TFAP2C TFF1 TFF3 TGIF1 TGM2 TICAM1 TIPARP TLE3 TNFRSF10B TSC22D2
TXLNA UBE3A WEE1 WIPF2 ZC3H4 ZFP36L2 ZMIZ1 ZNF185 ZYX
